CPC014 HCC515 6H-vorinostat-10.0
Homo sapiens, Enrichr library LINCS L1000 Chem Pert

Set type: genes differentially expressed after treatment with a drug or compound
Resource: https://clue.io/

Up-regulated or higher (117):
- AAK1 (AP2 associated kinase 1)
- ACADL (acyl-CoA dehydrogenase long chain)
- ACKR4 (atypical chemokine receptor 4)
- ACOX1 (acyl-CoA oxidase 1)
- ACOX3 (acyl-CoA oxidase 3, pristanoyl)
- ACVR1B (activin A receptor type 1B)
- ADPRH (ADP-ribosylarginine hydrolase)
- AKAP9 (A-kinase anchoring protein 9)
- ALDH1A3 (aldehyde dehydrogenase 1 family member A3)
- ALG8 (ALG8 alpha-1,3-glucosyltransferase)
- AMDHD2 (amidohydrolase domain containing 2)
- ANGEL2 (angel homolog 2)
- ANXA11 (annexin A11)
- APOBEC3A (apolipoprotein B mRNA editing enzyme catalytic subunit 3A)
- APOBEC3B (apolipoprotein B mRNA editing enzyme catalytic subunit 3B)
- APOE (apolipoprotein E)
- ARHGAP28 (Rho GTPase activating protein 28)
- ATF4 (activating transcription factor 4)
- ATP5PF (ATP synthase peripheral stalk subunit F6)
- ATXN2L (ataxin 2 like)
- AVP (arginine vasopressin)
- B9D2 (B9 domain containing 2)
- BATF (basic leucine zipper ATF-like transcription factor)
- BBIP1 (BBSome interacting protein 1)
- BCL6 (BCL6 transcription repressor)
- BNIP3 (BCL2 interacting protein 3)
- C11orf71 (chromosome 11 open reading frame 71)
- C2orf72 (chromosome 2 open reading frame 72)
- C6orf120 (chromosome 6 open reading frame 120)
- C6orf47 (chromosome 6 open reading frame 47)
- CA12 (carbonic anhydrase 12)
- CA14 (carbonic anhydrase 14)
- CACTIN (cactin, spliceosome C complex subunit)
- CAPRIN1 (cell cycle associated protein 1)
- CCDC144A (coiled-coil domain containing 144A)
- CCDC59 (coiled-coil domain containing 59)
- CCNA1 (cyclin A1)
- CCNA2 (cyclin A2)
- CCR1 (C-C motif chemokine receptor 1)
- CD58 (CD58 molecule)
- CD8B (CD8 subunit beta)
- CDC5L (cell division cycle 5 like)
- CDS2 (CDP-diacylglycerol synthase 2)
- CEP72 (centrosomal protein 72)
- CHRDL1 (chordin like 1)
- CIB2 (calcium and integrin binding family member 2)
- CLEC16A (C-type lectin domain containing 16A)
- COCH (cochlin)
- COL18A1 (collagen type XVIII alpha 1 chain)
- COL1A1 (collagen type I alpha 1 chain)
- COPS7B (COP9 signalosome subunit 7B)
- COPS8 (COP9 signalosome subunit 8)
- CORO1A (coronin 1A)
- COX5A (cytochrome c oxidase subunit 5A)
- CPNE6 (copine 6)
- CREG1 (cellular repressor of E1A stimulated genes 1)
- CTSB (cathepsin B)
- CUL4A (cullin 4A)
- CUL4B (cullin 4B)
- CXCL3 (C-X-C motif chemokine ligand 3)
- DAG1 (dystroglycan 1)
- DAPK1 (death associated protein kinase 1)
- DBR1 (debranching RNA lariats 1)
- DNAH3 (dynein axonemal heavy chain 3)
- DNTTIP2 (deoxynucleotidyltransferase terminal interacting protein 2)
- DSG2 (desmoglein 2)
- DST (dystonin)
- EDA (ectodysplasin A)
- EHD4 (EH domain containing 4)
- EIF4B (eukaryotic translation initiation factor 4B)
- EMC8 (ER membrane protein complex subunit 8)
- ETAA1 (ETAA1 activator of ATR kinase)
- EXOG (exo/endonuclease G)
- FAH (fumarylacetoacetate hydrolase)
- FAM182B (family with sequence similarity 182 member B)
- FBXO24 (F-box protein 24)
- FERMT2 (FERM domain containing kindlin 2)
- FOSL2 (FOS like 2, AP-1 transcription factor subunit)
- GADD45A (growth arrest and DNA damage inducible alpha)
- GNB5 (G protein subunit beta 5)
- GOLGA1 (golgin A1)
- GTSE1 (G2 and S-phase expressed 1)
- GULP1 (GULP PTB domain containing engulfment adaptor 1)
- HERC6 (HECT and RLD domain containing E3 ubiquitin protein ligase family member 6)
- HMOX2 (heme oxygenase 2)
- HSPH1 (heat shock protein family H (Hsp110) member 1)
- HUS1 (HUS1 checkpoint clamp component)
- IGHM (immunoglobulin heavy constant mu)
- IL13RA1 (interleukin 13 receptor subunit alpha 1)
- IL22RA1 (interleukin 22 receptor subunit alpha 1)
- ISOC1 (isochorismatase domain containing 1)
- ITGA4 (integrin subunit alpha 4)
- ITGB4 (integrin subunit beta 4)
- LHFPL6 (LHFPL tetraspan subfamily member 6)
- MAGEB2 (MAGE family member B2)
- MAPKAPK5 (MAPK activated protein kinase 5)
- MLLT11 (MLLT11 transcription factor 7 cofactor)
- NPM1 (nucleophosmin 1)
- PATJ (PATJ crumbs cell polarity complex component)
- PGM1 (phosphoglucomutase 1)
- PLS1 (plastin 1)
- PPIG (peptidylprolyl isomerase G)
- PRCP (prolylcarboxypeptidase)
- PROM1 (prominin 1)
- PTPRC (protein tyrosine phosphatase receptor type C)
- PTPRO (protein tyrosine phosphatase receptor type O)
- RADX (RPA1 related single stranded DNA binding protein, X-linked)
- RNH1 (ribonuclease/angiogenin inhibitor 1)
- STX1A (syntaxin 1A)
- TANC2 (tetratricopeptide repeat, ankyrin repeat and coiled-coil containing 2)
- TCF12 (transcription factor 12)
- TEDC2 (tubulin epsilon and delta complex 2)
- TMEM97 (transmembrane protein 97)
- WDR7 (WD repeat domain 7)
- ZNF586 (zinc finger protein 586)
- ZNF813 (zinc finger protein 813)
- ZNF816 (zinc finger protein 816)

Down-regulated or lower (97):
KBTBD2 AKTIP RPL18 ANKRD12 CASP10 H2AC8 CRYZ TSPAN3 UBE2L6 CAMK2B ASMTL-AS1 CCDC121 SMNDC1 BMP7 DPH5 GNPDA1 EIF1 ERAP2 NOLC1 STAT5B WASHC3 XBP1 CDHR5 DNAJC4 BECN1
PDE4DIP ADM ZNF232 ARHGAP25 KIF5C ABHD6 FERMT2 DAB2 FPGS FAM149B1 FKBP1A AP1M2 BHLHE40 CISD1 ARL3 DEGS1 BIN1 KNG1 CMAS JMJD6 RPN1 GRB10 ELAVL1 TP53BP1 B3GALT1
ADAM22 ALX3 SH3BP5 CLCNKB FGA ELK4 PHKB CLN3 DAXX JPT2 CASKIN2 HEG1 ASGR1 ADD3 ARHGEF17 CD81 BMP4 NR3C1 ASMT ATXN7L1 CALY DDX3X ATP6V0A4 ARID4B CASP3
H3C8 ERLIN1 BBS7 TRMT5 KRT8P12 BEND5 DDX43 GNB1 GRIN1 CDHR1 CCHCR1 P3H2 ERAP1 FTSJ1 DMAC2L SHB PCM1 SYNE2 EMC7 EP300 CYTH1 ADSL
